Organism: Homo sapiens
Source: Harmonizome dataset Carcinogenome Chemical Perturbation Carcinogenicity Signatures
Set type: small molecule perturbation
Association: gene-small molecule perturbation associations by differential expression of gene following small molecule perturbation
Measurement: gene expression by L1000 assay

Increased expression (26):
PIK3C2B, WIF1, PLEKHF2, BIRC3, IL7, LDAF1, SCARA3, H2BC5, COPG1, H2AC6, TMEM50A, KIAA0319L, RBBP5, PKIG, TLR3, SLC30A1, CASP2, GPAA1, HERPUD1, RAB15, KEAP1, GJA4, ZNRF2, CLU, NUCB2,
CHST1

Decreased expression (49):
- ANXA3 (annexin A3)
- GNAS (GNAS complex locus)
- MELK (maternal embryonic leucine zipper kinase)
- TRIP13 (thyroid hormone receptor interactor 13)
- RUVBL1 (RuvB like AAA ATPase 1)
- CDC25B (cell division cycle 25B)
- LDHB (lactate dehydrogenase B)
- RPLP2 (ribosomal protein lateral stalk subunit P2)
- RPL38 (ribosomal protein L38)
- NUP85 (nucleoporin 85)
- NSMF (NMDA receptor synaptonuclear signaling and neuronal migration factor)
- PRELID3B (PRELI domain containing 3B)
- CDC20 (cell division cycle 20)
- ACTG1 (actin gamma 1)
- LDHA (lactate dehydrogenase A)
- ZBTB35 (zinc finger and BTB domain containing 35)
- TUBA1B (tubulin alpha 1b)
- TUBA1C (tubulin alpha 1c)
- PTCD3 (pentatricopeptide repeat domain 3)
- ATP5F1E (ATP synthase F1 subunit epsilon)
- CALM2 (calmodulin 2)
- HACD3 (3-hydroxyacyl-CoA dehydratase 3)
- MKNK1 (MAPK interacting serine/threonine kinase 1)
- TACC3 (transforming acidic coiled-coil containing protein 3)
- TRMT11 (tRNA methyltransferase 11)
- PLK1 (polo like kinase 1)
- NARS2 (asparaginyl-tRNA synthetase 2, mitochondrial)
- ATP5F1A (ATP synthase F1 subunit alpha)
- HSPD1 (heat shock protein family D (Hsp60) member 1)
- PSMG2 (proteasome assembly chaperone 2)
- WDR12 (WD repeat domain 12)
- NELFCD (negative elongation factor complex member C/D)
- PSRC1 (proline and serine rich coiled-coil 1)
- BLMH (bleomycin hydrolase)
- NCLN (nicalin)
- MRPS7 (mitochondrial ribosomal protein S7)
- CNBP (CCHC-type zinc finger nucleic acid binding protein)
- RPL4 (ribosomal protein L4)
- PMPCA (peptidase, mitochondrial processing subunit alpha)
- RPL22 (ribosomal protein L22)
- RPL35 (ribosomal protein L35)
- MRPL12 (mitochondrial ribosomal protein L12)
- NACA (nascent polypeptide associated complex subunit alpha)
- WDR18 (WD repeat domain 18)
- GPHN (gephyrin)
- KRT75 (keratin 75)
- CLTB (clathrin light chain B)
- GGA3 (golgi associated, gamma adaptin ear containing, ARF binding protein 3)
- MIS18A (MIS18 kinetochore protein A)

Gene list: CRCGN015_MCF10A_48H:H07
4-aminostilbene 100.39 um perturbation at 48 h in MCF10A (Carcinogenome)
